Set: Hedgehog Stroma Subtype Bladder GSE129441 3
Species: Mus musculus
Database: Enrichr library RNAseq Automatic GEO Signatures Mouse
Study: GSE129441
Set type: genes differentially expressed between conditions of a GEO RNA-seq study

Up-regulated or higher (250):
Muc4, Pnma5, Nacc2, Grb10, Frem1, Zswim5, Tent5c, Xlr3c, Vmn2r-ps11, Lrrc7, Cygb, Mmp17, Dbp, Naalad2, Cyp2a5, Aoc3, Rpl17-ps8, Slc25a21, Peli2, Ccdc60, Abi3bp, Ppp1r3b, Prickle1, Clmp, Mov10l1,
Grik3, Ncr1, Scn7a, Nrxn3, Rhox2a, Nbl1, Cacna1c, Nid1, H2-Q10, Wdr31, Slc2a13, Clec14a, Rgs7bp, Egr2, Pde4b, Dazl, Rgs16, Nlrc5, Spon2, Tex19.1, Klrb1b, Efcab3, Fbln1, Egflam, G430049J08Rik,
Niban1, Serpinb7, Sell, Tnfsf8, Acvrl1, Nfasc, Timp3, Mcam, Zbed6, Adgrl1, Wasf3, Gm9956, Shisal1, Atf3, Tfpi, Otogl, Xlr5b, Epha7, Tmem72, Xlr3a, Ppp1r12a, Onecut2, Plag1, Fmr1nb, Sgip1,
Steap4, Gfra2, Tnrc6b, Hmcn2, Ptprb, Slc16a2, Adam23, GM21750, C2, Vmn2r96, Faim2, Unc5c, Arhgef18, Mrgprx2, Itgae, Htr7, Sema3d, Adamtsl1, Serpinb1c, Gpam, Rsad2, Mnd1, Klrk1, Usp9y, Lgi4,
H2-K2, Pla2g5, Csmd1, Dcaf8l, Stx18, Fos, Wnt2b, RP23-202K1.1, Psg23, Dnah8, Cytip, Clec3b, Ggt5, Tnxb, Abca8a, Col6a5, Ifi203-ps, Gm16570, Slc38a6, Gm10693, Oas3, Cyria, Popdc1, Ksr1, Itga1,
Dpt, Nfatc4, Rbpms, Ccnd2, Noct, Arhgap20, BC067074, Mdn1, Pde7b, Tm9sf5, Atp2b4, Csgalnact1, Gm43517, Sdk2, Gm17132, Apod, Fzd3, Cntn6, B3galt2, Ncald, Xlr4c, Pde3a, Muc5b, Tacr1, Psd3,
BC035947, Nr4a2, Pcdhga4, Slit3, C7, H2-T27, Zfp575, Plxna4, Nr4a1, Xlr3b, Dicer1, Kcnb1, Wfikkn2, Kif24, Itgal, Plekha4, Ms4a4d, Gm17131, Cmc2, Armh4, Tenm3, Lama2, Kif26a, Fosb, Gucy1a1,
Slc15a2, Pla2g4c, Pde1b, GM10040, Ildr2, Glp2r, GM9864, Fgl1, Olfm4, Xlr5a, Fbxl22, RP23-116P5.1, Gm6641, Frmd5, Rps4l, Clvs1, Il1b, Hoxc9, Zfp36, Epha5, Susd5, Ifi213, Cntn1, Samd5, Prelp,
Arsj, Tnfsf13b, Lrp3, Slc8a1, Cadm3, Trap1a, Itpkb, Mndal, Slco1a6, Kcnn3, F830016B08Rik, Aim2, Erdr1x, Prrg3, Sh3gl3, Cyp2c55, Sohlh2, Gm2011, Axin2, Efhb, B3gnt5, Slit2, 9330159F19Rik, Runx1t1, Sorbs1,
Nopchap1, Kng1, Entpd1, Tuba3b, Htra4, C1qtnf1, Lbp, Boc, Tex13b, Nr1d2, Lrch2, Rab3gap1, Gask1a, Xlr4a, Kng2, Itih5, Ccdc136, Hgf, Gm37515, Gbp10, Cers4, Heg1, Pira2-ps2, Hmcn1, Scn2a

Down-regulated or lower (250):
Atp5f1b, Dlg3, Strap, Slc39a6, Msto1, Aimp2, Apool, Rbm3, Nsdhl, Jpt2, Ybx1, Anxa4, Csde1, Ankrd29, Sin3b, Pigu, Hnf1b, Sptssa, Fnta, Hsbp1, Ppm1h, Ppia, Gm13736, Mterf1b, Cnih1,
Fam221b, Ak6, Rps26, Rpsa-ps10, Immp1l, Cdc5l, Usp39, Med21, Rpl24, Ppme1, Uba52rt, Selenof, Mgat4b, Nob1, Pja1, Idh3g, Lrrc41, Cenpk, Nfu1, Fhl3, Rnf185, Vps29, Riok3, Psat1, Eif4a-ps4,
Mcts1, Eif4a1, Gm12191, Jpt1, Gpx4, Rnaseh2b, Pea15a, Psma5, Cops4, Immt, Snrpa, Tra2b, Pgm1, Thoc1, Tsc22d3, Grip2, Pip4p2, GM20721, Pebp1, Ptcd3, Gabarap, Slc3a2, Mcc, Abhd12, Mrpl42,
Egln1, Arhgef10l, Wdr83os, Men1, Pgk1, Acot9, Cdc42ep2, Hibadh, Ndufa10, Entpd7, Prdx1, Prdx6, Ccnh, Pex13, Srsf7, Ndufb5, Ctdnep1, Cdc42, Mrps15, Ssr2, Ostc, Akr1e1, Glrx3, Rps6-ps4, Tecr,
Capza1, Gcsh, Kars1, Trappc1, Tpi1, Polr2g, Fam50a, Pdrg1, Ube2l3, Ppp2r1a, Hadh, Rnf4, Rps7, Mrpl35, Atg12, Ndufc2, 2310011J03Rik, Fkbp4, Naxe, Cox7c-ps1, Ist1, Ndufa12, Gapdh, Cd300ld3, Pcna,
GM43796, Hsd17b10, Ergic1, Trmt10c, Lars1, Ech1, Hddc2, Stip1, Nabp2, Yipf5, Rpl17-ps5, Commd9, Tmx2, Psmb4, Gm9531, Qdpr, Pola2, Dctn5, Ermp1, Aldoa, Coro1b, Dap3, Atp5f1a, Cops5, Tmem258,
Utp11, Usp14, Ubqln4, Hars1, Nfil3, Brk1, Gm14176, Gyg1, Psmd5, Ndufb11, Bcap31, Ddx49, Sdcbp, Amy1, Gm14494, Cdkal1, Tram1, Gm15427, Nadsyn1, Retsat, Agpat1, Blvra, Gm8624, Gm4374, Ier3ip1,
Gm12693, Rps15a-ps7, Atg7, Rps27a-ps3, Creb5, Txnl4a, Gm9726, Ap1s1, Dynlrb1, Edf1, Tkt, Cct3, Ftsj1, Cul2, Psenen-ps, Spg21, Pbdc1, Arpc4, Hmox2, Atp5pb, Ctnna1, Rmc1, Gmds, Acat1, Btbd1,
Ado, Cd24a, Emc2, Echdc1, Stx4a, Phb2, Ntan1, Mtrnr2l7, Ndufv2, Gm13461, Gm5931, Pdcl3, Prcc, Gpi1, Ppp1ca, Tmem120a, Trap1, Vps35, Zfpl1, Micu1, Mad2l1bp, Cetn2, Psmb2, Hmbs, Rpl10,
Tmem214, Rpp30, Bex3, Gabarapl1, Cxxc1, Lyrm4, Pes1, Pttg1ip, Rps3a1, Psmd14, Eola1, Bnip3, Ube2a, Ferry3, Vps35l, Rac1, Rwdd1, Depdc1a, Tbca, Ilf2, Plp2, Gm37009, Naa10, Hdac3, Tmem259
